TBL1XR1 (DataSet_02_43)
Homo sapiens, KnockTF

Method: differential expression after knockdown or knockout of a transcription factor or cofactor; direction is not given

Most changed genes, in the source's order (500):
PAWR KCNQ2 MUC17 DPYSL5 STOX2 ATP6V1G2 DCDC2 BMP7 ALOX15 SAG DGKI DNAH6 KCNIP3 SPMIP6 DCC PRKCH LY75 LOC100240735 EPS8 RASAL3 PARVG ADAMTS18 EGFR CYP4X1 ZNF462
SCUBE2 MUC6 MEGF11 LMCD1 KRT78 NAV3 ESR1 FREM2 NPAS3 CD244 MYOF TMEM26 LY6G6D C1QTNF1 SH2D1A CALCRL GBP1 SH2D7 ENOX1 GCNT3 IPCEF1 WNT5A CYP1B1 LPAR6 HEATR4
F10 ZFP28 LAMA2 CTRC VSTM2L EFEMP1 SGCB CTTNBP2 MRO MMRN1 SCHIP1 CNGA4 CYP46A1 HSPA2 TDRD9 PRKD1 CACNG7 NOS1 LILRB5 ZNF385B NKX3-1 KCND3 GCNT1 HHIPL2 C4BPA
PROM2 GRIA3 RAPGEF4 ERMN TMPRSS11D LRRN3 NRG2 CCDC68 LZTS1 NXPH1 BEST3 ENKUR ZNF385D HSPA12A PCDH7 GPX2 IGFBP2 LRRTM2 ABCC13 EYA2 SOBP MYPN B3GNT7 OR1D2 ATP6V1B1
GRIK3 CAPN8 FBN3 PHF21B GLI2 RASD2 B3GAT1 RGL1 CD300LG NLGN1 SH2D4B PAX5 CCT8L2 GLOD5 TFPI2 DNAJB13 TPD52 PRODH VWA5B2 TNC ISM2 SYCP3 GOLGA6A UMOD MIXL1
SCNN1A MRGPRG ELN PLA2G2F HS3ST4 RNF125 TRIM6-TRIM34 CDHR2 SEMA5A DSG3 ANGPTL2 LGI2 B3GALT2 SHE ONECUT1 NSG2 PLD5 GPC6 SPON1 BMAL2 ANKRD18A COL21A1 DCLK1 CCDC110 SOX7
INSYN2B DTNA IL13 ZNF135 KLRG2 CHSY3 ITGBL1 HLA-L FRY KCNS3 NRCAM MSH4 CHRNA3 TSPAN11 LOX PAQR5 RGS6 PAPPA CCBE1 EYS HLA-DOA TCL1B ALPL IGFBP3 OTOP2
ATP2C2 AP1M2 EML1 ADAMTSL3 PTPRM COL4A6 EVPL SULT2A1 PERP RETREG1 CXorf58 RBM44 ALDH1A3 NRXN3 IRGC RAET1K CFTR PRUNE2 LOC100130950 MDFI MEP1B MYO7B CHI3L2 RASSF8 ZNF365
MYL7 TAFA2 COL5A3 COL20A1 BCL11A HOXD3 GUCY2D NUP210L SYT2 FMN2 KCNMA1 OLFML2B GGT6 PARM1 CD163 PLA2G2A SLC35F1 C6orf141 ZNF568 TMEM213 RHEX C1orf210 PLAC1 AGBL4 MBP
TEKT3 CACNA1C RIMS2 COL5A1 OSBPL1A KCTD1 MIR17HG PDZD4 GDAP1L1 GSG1L MOG COLQ SAMD13 LOC100268168 ZFP91-CNTF SLC5A11 GPR39 AKR1B10 RBP1 DPEP1 INPP4B CCDC141 HMOX1 AUTS2 SEMA3G
CIMAP1C GGT5 MBNL3 THSD7A CP LIMS2 ZNF532 OPRM1 SV2C KIF25 DPP6 MYOM3 PRDM8 TM4SF18 FBXO40 PRSS12 DNAJB7 NIPAL4 HSF5 ALOX12B WBP2NL ATL1 DRD2 ARMH3 IFITM5
FUT5 HKDC1 TMEM108 TACC2 FBLN1 PITX3 HNF4A SPRR3 ADRB1 COL23A1 ENTREP2 SLIT2 HTR7 PDE1A SH3D19 GARIN1B ABLIM1 FFAR2 IL20RA USH2A SLC6A12 ABCG2 CRYGN HOXD1 TBX3
PRR5L ADAMTS12 UNC5D FZD6 GSDMA CACNB4 DKFZp434J0226 SLC16A9 GPHA2 HSD17B3 ZFR2 CLSTN2 FBXL16 PDCL2 APOA1 OR51Q1 RORA ARPP21 FGFR2 AQP6 MIP FCAMR CCDC190 THSD4 SH2D5
PCDHAC2 TCEAL7 RRAGD SRPX2 NECAB2 PALLD EPHA1 OR2T8 SCARNA13 PRPS1L1 PCDHGC3 KRT17 HAL SLC2A9 PRRX2 MYRIP SULT1A4 ADAMTS17 LOC100128398 GPR62 S100A14 PYY FGF8 ARHGAP31 PRDM6
DLX3 SEPTIN3 KLHL4 BCHE PRG4 PLEKHG1 OPN1SW EPB41L4A ABHD12B PDGFRA SLC47A1 KLK3 SYT8 SLC22A8 GBP4 ALPI DCST1 MYOZ3 FNDC1 RAPSN VWA3B REPS2 PKHD1 HOPX GPR152
FOXL1 EPHA10 ARSI ZBTB7C SLC22A25 KCNMB2 MYH6 MAFB ARID3C SALL3 MGAM GAS2L2 ADRA2B CLDN14 TMEM151A SPDEF APBB1IP VSX1 CHRNA6 AIM2 GPR142 STAB2 LPL NKD1 SLC13A5
LINC02908 ZNF461 CRIP3 FGF12 FAM171B CELP NCCRP1 S100A9 TEKT2 KCNQ5 RAX WNT16 CCL25 JPH2 CACNA2D1 ANO5 SMCR5 EBI3 KANK3 CABLES1 MYO5B GPR19 LOC641367 GUCA1A KLK15
ZNF618 COL1A2 SIGLEC7 LOC100131496 TMCC3 MASP1 HUNK NLGN4X SPEF2 OTOA FOLR2 LRRN1 ADAM32 PCDHGB4 H1-3 CABP1 GPR137B PKD1L2 SLC26A7 PGF SOX30 MMP1 FRG2B CFAP299 LAMC3
EDA2R GALNT14 PFKFB1 LGI3 GRIN2A ANKS1B DOK7 NPHP1 ZNF362 NPR3 GDF9 GJA4 TMEM125 MAP1LC3A LGR6 HAVCR2 VIPR1 DNAJC5G ROBO1 IL6R TUBA3E ART3 TMEM130 FMN1 ZIM2
FUT6 MATN2 TNNC2 GPM6B CRMP1 NID1 SLCO5A1 MME BTBD17 TCL6 ZNF750 GPR155 TCP11 ANK2 TTLL10 KLK4 KLHDC8A PIWIL2 HSD11B1 CAMK2N2 PDE6B PIPOX KCNG1 DDO HIGD1B
